Organism: Homo sapiens
Source: Enrichr library RNAseq Automatic GEO Signatures Human
Set type: genes differentially expressed between conditions of a GEO RNA-seq study

Up-regulated or higher (250):
PKN2, SSX2IP, SP5, TMED5, NUCKS1, EPB41L4B, UBTD2, ID2, ITGAV, SRGAP2D, TNFAIP1, CDK8, LYSMD3, GBE1, CUX1, NEURL1B, MEX3D, USP10, SMAD3, PRKAR2B, ARHGEF39, MTHFD2, ABL2, MYO5A, PKP1,
AL513412.1, PCGF5, VPS26A, VIPR2, GGA2, RP11-295P9.13, FLJ42102, LEPROT, ADGRG1, UGT3A2, ATP6AP1L, KLHL26, E2F7, H2BC14, PLXNB1, RIMBP2, PHC3, CYBRD1, GNB1, PTCRA, INPP5A, QKI, KCTD9, FAM91A1, CHML,
RGL1, FABP4, KIF5B, SACK1D, ARL5B, H2BC8, NFIL3, ASAH2B, RAG2, GZMB, VAMP3, MXD3, LYST, RP11-404O13.4, DCAF16, DNMT3B, PIGCP1, PDGFC, S1PR3, AP2S1, KLHL29, TIAM1, LSM12, PMEPA1, MKRN1,
GAN, FLNB, ADAMTS17, TMEM127, RAB2A, ADCY10P1, SLC43A2, CXorf49, SRGAP2B, DMWD, SUMO3, KIAA1191, TMEM65, FOXJ2, CLTC, CLIC4, NIPA1, ADORA2A, TIMP2, DAPK1, ITPKA, TCP11L1, SPOPL, USF3, NUDT4,
WDFY1, CDKN2C, SNX12, TTYH3, LARP4, MRPL58, GZMH, DDHD1, PIMREG, GPATCH11, DYNC1LI2, PHTF2, ACSL3, SSH2, RHOU, STRA6, GGT2P, TMEM63B, PDIK1L, TMTC3, SEPTIN7, RP11-402P6.9, ADAM1A, KCTD12, APAF1,
CPTP, GNA12, FRS2, ULK1, CDCA2, JAG1, FAM110B, LRRC1, CKAP2L, KIF20A, UCP2, FZD6, KHDRBS1, RPRD1B, DTX1, SORT1, CDK16, MS4A15, PITPNM2, MAP3K9, PSMD10, GLIPR2, MAP3K2, SLC2A1, KIT,
SMTN, HS3ST3B1, GPR162, KIF18A, ANLN, RABL3, RSL24D1, TET1, MARF1, AC012501.3, PRC1, ITPK1, TTBK2, LMTK2, SACM1L, CAMK4, PXDN, NPTN, LSM12P1, SEMA7A, GRID1, TAOK1, KIRREL1, MBNL1, FAM13B,
CPA4, CHRNA3, KREMEN1, PPP2CB, NOTCH3, CCNQ, IFT25, TUBD1, MCUB, STYX, CHIC1, RAP2A, PRAG1, GSE1, UBE2K, SRGAP2C, ATP5MC1, SNTG2, RORB, ATG4D, CXorf49B, LANCL1, RP11-402P6.12, RAD51AP1, DDHD2,
HYDIN, CEP85L, LCT, SPAST, ZNF367, PNP, FOXP1, TSPOAP1, FAR1, ATXN1L, KIAA1614, LZTS1, DEK, IRAG1, MFAP4, TPRG1L, ATP6V1B2, KIF3B, H1-6, CTDSPL, AGO3, GTF2H2B, SRGAP2, TBC1D13, CIB1,
NFYA, RIMOC1, RAG1, PCLAF, ACVR2B, DMAC1, KDELR2, CCDC6, ZCCHC14, H1-0, TRMT6, RCAN1, H2AC8, PDCL, IGF1R, REXO1, ARAF, FNDC3B, PIK3C2A, LAPTM4A, CNOT7, MYLIP, TNRC6C, ZC3HAV1L, NKAPD1

Down-regulated or lower (250):
MFSD6, PLCL1, PLCH1, MSL3, DUSP6, PPAT, RAB43, CTC-447K7.1, SLAMF6, SLFN5, STAT5A, YBX2, MAST4, CCM2L, IKZF2, CNR2, FLT1, SUCLG2, CHCHD2, GZMA, RASSF3, ACSS1, HLA-E, TRAF3IP2, B4GALNT3,
TXNRD3, ADAMTS1, TRAC, CCR4, ZNF395, FCMR, TMC8, FAS, CD69, TNFSF4, ZNF516, CD226, CGB1, ST6GAL1, HLA-B, WNT3, ITGA4, ETV5, CTSW, SVOPL, HNRNPA1P21, ANTXR2, CD96, CSMD1, CD84,
BCL2A1, NLRC5, TSPAN7, SMCO4, SPINK2, B4GALT3, HECA, RPL32P29, PPP1R16B, SCARB2, LIG4, C9, HPGD, CYBA, PTPRE, SLC25A15, NEK7, NDRG1, BCL2, TENT5A, PRXL2C, RHEX, ZNF831, KCNK1, DENND2D,
RASGRP2, ITGA1, SERPINB8, GPR65, HACD1, SPINT2, VWA5A, SMIM3, TDRD9, CLCA1, GPA33, PPM1H, CASP1, ARID5B, FNBP1L, CABCOCO1, DCP2, CSTA, EPAS1, CERKL, ACADM, GIMAP4, AQP3, STAT5B, SIGLEC26P,
ANXA1, NCEH1, TTC39B, CHN2, AGO4, KDM5B, TNFRSF8, KCNH2, RPL22L1, PREX2, GIMAP1, CEBPE, PSMB10, ITGB3, ABTB3, WWC2, ICOS, SELP, VSIG4, SAMTOR, APBA1, PALD1, SAMSN1, RCSD1, ZNF792,
LAIR1, CX3CR1, TBC1D4, RAET1E, CFTR, PI16, IQGAP2, TENT5C, DNAJC6, CD40LG, TRGC2, SIRPG, TGFBR2, BCORP1, GVINP1, RAB37, CDHR1, CASTOR1, SERINC5, NDFIP2, XBP1, RBM38, SEMA4A, ZNF521, RP13-582O9.6,
CRMP1, RP11-420K14.1, HEMGN, TTC28, ALDH9A1, CHRNA6, RP11-350J20.9, CTB-95D12.1, CTSH, CD38, PRKG2, ENDOD1, TNIK, PRKCE, LRATD2, GCNT4, ADCYAP1, ALDH1A2, DYSF, GCNT1, PIK3R5, BIN2, CD28, ITM2B, SELL,
TSN, ALCAM, KANK1, CCR2, TRUB1, NID2, JCAD, CD48, SH2D1A, ICAM2, FCGBP, SCN3A, PLEKHB2, EGFL7, CCNE1, UHMK1, CCDC88B, RP11-86K22.1, SPRY1, KRT73, SMIM13, TLN2, KRT1, HCK, RFLNB,
CHRNA9, SPSB1, VAV3, PLAC8, CTSO, TJP3, TRPV2, RBM11, RIDA, ANKFN1, PTPN6, DOCK9, RAP1GAP, CST7, PGM1, MAGEA4, CCR8, TAL1, PPIF, TLNRD1, AEBP1, LAMP3, DDX60, RSAD2, PPFIBP2,
SIX6, MAPK11, MAK16, ERGIC1, MBP, TMEM243, LGMN, TNFSF10, TRIM34, NBPF15, EPSTI1, GOLGA8F, TESPA1, NKX3-1, CTD-3138B18.4, SEL1L3, EFEMP1, ASS1, H6PD, TRIB2, GLDC, TLE4, ATF3, LSM4, MTCL1

Gene set: Jurkat Samples Tal1 Complex GSE97513 7
Study: GSE97513
